# CPC005 MCF7 24H-phenamil-10.0

Organism: Homo sapiens
Source: Enrichr library LINCS L1000 Chem Pert
Set type: genes differentially expressed after treatment with a drug or compound
Resource: https://clue.io/

Up-regulated or higher (23):
ADM, SH3BP5, ZNRF4, HNRNPA3, IL22RA1, IPO9, ZRSR2, BMAL1, ATP2B1, BTF3P11, ABCA5, ABCA6, NOS2, ZPBP, POLR1HASP, APEH, ZNF93, PIGH, ZNF839, F11R, CD3E, EDA2R, KCNJ16

Down-regulated or lower (11):
- ANGPT2 (angiopoietin 2)
- CASKIN2 (CASK interacting protein 2)
- CD81 (CD81 molecule)
- CLN3 (CLN3 lysosomal/endosomal transmembrane protein, battenin)
- DHRS12 (dehydrogenase/reductase 12)
- DR1 (down-regulator of transcription 1)
- DYNC1LI2 (dynein cytoplasmic 1 light intermediate chain 2)
- KLF3-AS1 (KLF3 antisense RNA 1)
- S100A13 (S100 calcium binding protein A13)
- ZSCAN18 (zinc finger and SCAN domain containing 18)
- ZSCAN2 (zinc finger and SCAN domain containing 2)
